CPC004 VCAP 24H-wortmannin-10.0
Homo sapiens, Enrichr library LINCS L1000 Chem Pert

Set type: genes differentially expressed after treatment with a drug or compound
Resource: https://clue.io/

Up-regulated or higher (14):
PLCB3, PPFIBP2, PPIA, ING1, NEU2, CCNA2, DPYSL4, H2BC8, XK, MTMR7, HAVCR1, AKAP13, DTNA, ADAMTS8

Down-regulated or lower (88):
- INKA2 (inka box actin regulator 2)
- PSME2 (proteasome activator subunit 2)
- ARMC8 (armadillo repeat containing 8)
- GRK3 (G protein-coupled receptor kinase 3)
- STAT5B (signal transducer and activator of transcription 5B)
- ELMO1 (engulfment and cell motility 1)
- KIFBP (kinesin family binding protein)
- ARL1 (ARF like GTPase 1)
- TIMM17B (translocase of inner mitochondrial membrane 17B)
- ANAPC5 (anaphase promoting complex subunit 5)
- COA1 (cytochrome c oxidase assembly factor 1)
- GATA3 (GATA binding protein 3)
- P4HA2 (prolyl 4-hydroxylase subunit alpha 2)
- RASL12 (RAS like family 12)
- BTN3A1 (butyrophilin subfamily 3 member A1)
- EML3 (EMAP like 3)
- CLDN9 (claudin 9)
- ODR4 (odr-4 GPCR localization factor homolog)
- ASB1 (ankyrin repeat and SOCS box containing 1)
- GFI1B (growth factor independent 1B transcriptional repressor)
- APAF1 (apoptotic peptidase activating factor 1)
- CES3 (carboxylesterase 3)
- SATB1 (SATB homeobox 1)
- FRAT2 (FRAT regulator of Wnt signaling pathway 2)
- ACTB (actin beta)
- OXCT1 (3-oxoacid CoA-transferase 1)
- ANKRD36BP2 (ankyrin repeat domain 36B pseudogene 2)
- BRCA2 (BRCA2 DNA repair associated)
- C1orf116 (chromosome 1 open reading frame 116)
- LAGE3 (L antigen family member 3)
- ACOT13 (acyl-CoA thioesterase 13)
- ARHGEF10 (Rho guanine nucleotide exchange factor 10)
- FUBP1 (far upstream element binding protein 1)
- EED (embryonic ectoderm development)
- CDKL5 (cyclin dependent kinase like 5)
- ANXA5 (annexin A5)
- NOP14-AS1 (NOP14 antisense RNA 1)
- FGFR2 (fibroblast growth factor receptor 2)
- GUCA2B (guanylate cyclase activator 2B)
- GK (glycerol kinase)
- ATP8B4 (ATPase phospholipid transporting 8B4 (putative))
- GABRG2 (gamma-aminobutyric acid type A receptor subunit gamma2)
- MYL9 (myosin light chain 9)
- ANKRD2 (ankyrin repeat domain 2)
- CD84 (CD84 molecule)
- GUCY1A2 (guanylate cyclase 1 soluble subunit alpha 2)
- FRAT1 (FRAT regulator of Wnt signaling pathway 1)
- HNRNPC (heterogeneous nuclear ribonucleoprotein C)
- ITGB5 (integrin subunit beta 5)
- TGFBR2 (transforming growth factor beta receptor 2)
- PIP4K2B (phosphatidylinositol-5-phosphate 4-kinase type 2 beta)
- CHIC2 (cysteine rich hydrophobic domain 2)
- CHRNA5 (cholinergic receptor nicotinic alpha 5 subunit)
- FOLH1 (folate hydrolase 1)
- APPBP2 (amyloid beta precursor protein binding protein 2)
- HROB (homologous recombination factor with OB-fold)
- APOC4 (apolipoprotein C4)
- DKC1 (dyskerin pseudouridine synthase 1)
- AMD1 (adenosylmethionine decarboxylase 1)
- H2AZ2 (H2A.Z variant histone 2)
- DNAJC9 (DnaJ heat shock protein family (Hsp40) member C9)
- NHLRC2 (NHL repeat containing 2)
- ASGR2 (asialoglycoprotein receptor 2)
- DAXX (death domain associated protein)
- GPATCH3 (G-patch domain containing 3)
- CD47 (CD47 molecule)
- BOP1 (BOP1 ribosomal biogenesis factor)
- ZC2HC1C (zinc finger C2HC-type containing 1C)
- BAD (BCL2 associated agonist of cell death)
- H2BC5 (H2B clustered histone 5)
- GPR25 (G protein-coupled receptor 25)
- CD86 (CD86 molecule)
- FGF18 (fibroblast growth factor 18)
- FERMT2 (FERM domain containing kindlin 2)
- HAMP (hepcidin antimicrobial peptide)
- CIAO3 (cytosolic iron-sulfur assembly component 3)
- PLEKHH3 (pleckstrin homology, MyTH4 and FERM domain containing H3)
- CDH18 (cadherin 18)
- DCAKD (dephospho-CoA kinase domain containing)
- DBN1 (drebrin 1)
- FUT2 (fucosyltransferase 2 (H blood group))
- CDC27 (cell division cycle 27)
- H2AC8 (H2A clustered histone 8)
- CCND2 (cyclin D2)
- DUSP3 (dual specificity phosphatase 3)
- CNOT4 (CCR4-NOT transcription complex subunit 4)
- DEGS1 (delta 4-desaturase, sphingolipid 1)
- AEBP1 (AE binding protein 1)
